Organism: Homo sapiens
Source: Enrichr library RummaGEO DrugPerturbations 2025 (part 2 of 2)
Set type: genes differentially expressed after treatment with a drug or compound
Resource: https://rummageo.com/

Up-regulated or higher, continued:
TMEM53, TMEM59, TMEM62, TMEM63A, TMEM63B, TMEM86A, TMEM9, TMEM94, TMEM9B, TMPRSS2, TMT1A, TMT1B, TMTC1, TMX2, TMX4, TNFRSF11A, TNFRSF21, TNFSF10, TNK1, TNS4, TOM1L1, TOMM40L, TOR3A, TOX3, TOX4,
TP53I3, TP53INP1, TP53INP2, TPCN1, TPRA1, TPRG1L, TRABD2A, TRAPPC14, TRAPPC2L, TRAPPC3, TRDN, TRIAP1, TRIM15, TRIM2, TRIM25, TRIM26, TRIM71, TRMT2B, TRMT9B, TRNP1, TRPM6, TRPV4, TRUB2, TSC22D3, TSPAN6,
TSPAN7, TSTD1, TTC12, TTC14, TTC38, TTC39A, TTC39C, TTF2, TTR, TTYH1, TUFM, TUSC2, TXN2, TXNDC16, TXNRD1, TYRO3, TYRP1, TYSND1, TYW3, UBE3B, UBE4A, UBL4A, UCHL1, UCK1, UCP2,
UGT1A1, UGT1A3, UGT1A4, UGT1A5, UGT1A6, UGT1A9, UGT2A3, UGT2B11, UGT2B15, UGT2B4, UGT8, UMPS, UNC13B, UNC45A, UNC50, UNKL, UQCC1, UQCC5, UQCR11, UQCRC2, UQCRFS1, UQCRH, UQCRQ, USF1, USH1C,
USP32, USP48, VAMP8, VAV2, VDAC1, VDAC2, VIL1, VPS25, VPS33A, VRK3, VSIG1, VSIG10, VWC2, WDFY2, WDR59, WDR62, WDR7, WDR72, WNT7B, WWP1, XPO1, XPR1, YIPF1, ZACN, ZBED1,
ZBTB16, ZBTB40, ZCCHC2, ZDHHC12, ZDHHC20, ZDHHC23, ZDHHC3, ZDHHC4, ZDHHC7, ZDHHC9, ZFP36L2, ZFYVE19, ZFYVE26, ZFYVE27, ZG16, ZGPAT, ZKSCAN1, ZNF165, ZNF189, ZNF195, ZNF28, ZNF433, ZNF44, ZNF442, ZNF443,
ZNF492, ZNF554, ZNF563, ZNF700, ZPBP, ZSCAN5A

Down-regulated or lower (1684):
A4GALT AARS1 ABCA8 ABCA9 ABI2 ABI3 ABR ABRAXAS1 ACBD3 ACKR3 ACSM3 ACTA1 ACTA2 ACTBL2 ACTG1 ACTG2 ACTN1 ACTN2 ADA ADAM12 ADAM19 ADAMTS12 ADAMTS15 ADAMTS16 ADAMTS19
ADAMTS20 ADAMTS4 ADAMTS5 ADAMTS6 ADAMTS8 ADAMTS9 ADAMTSL1 ADAMTSL3 ADAMTSL5 ADARB1 ADCY7 ADD2 ADGRA1 ADGRA2 ADGRB3 ADGRL4 ADH1C ADM2 ADNP ADPRHL1 ADRA1B AEBP1 AFAP1 AFAP1L1 AFF2
AGAP3 AGO1 AKAP12 AKAP13 AKAP6 AKT3 ALDH1A2 ALDH1L2 ALMS1 AMHR2 AMOT AMOTL1 AMOTL2 AMPH ANAPC15 ANGPT1 ANGPTL2 ANKRD1 ANKRD18A ANKRD33B ANKRD50 ANLN ANO1 ANO4 ANOS1
ANP32E ANTXR1 ANXA1 ANXA13 ANXA6 ANXA8L1 AP1S2 APAF1 APBA2 APCDD1 APLNR APOBEC2 APOL4 APP ARAP3 ARF4 ARG2 ARHGAP11A ARHGAP23 ARHGAP24 ARHGAP28 ARHGAP6 ARHGAP9 ARHGDIB ARHGEF17
ARHGEF2 ARHGEF25 ARHGEF4 ARHGEF40 ARHGEF7 ARID5A ARID5B ARL10 ARL4C ARMCX2 ARNT2 ARPC2 ARSI ARSJ ART4 ARVCF ASIC1 ASPHD1 ASPHD2 ASPM ASPN ASXL1 ATCAY ATF3 ATF4
ATP1A2 ATP1B2 ATP1B4 ATP2A3 ATP2B4 ATP6V1G2 ATP8A2 ATRNL1 AXL AZIN1 B2M B3GLCT B4GALNT4 BACE2 BACH2 BAMBI BASP1 BATF3 BCAT1 BCL11A BCL6B BDKRB1 BDKRB2 BEAN1 BEGAIN
BEND4 BFSP1 BGN BHLHE40 BIK BMP1 BMP10 BMP4 BMP7 BMPER BMPR2 BNC1 BNC2 BOK BRD2 BRD3 BRIP1 BTG2 BUB1B BZW2 C10orf71 C11orf96 C12orf57 C12orf75 C1orf141
C1orf198 C1orf21 C1QTNF2 C1QTNF6 C22orf23 C3orf70 CABLES1 CACHD1 CACNA1B CACNA1C CACNA2D1 CACNA2D2 CACNB1 CACNB3 CACNG6 CACNG7 CADM1 CADPS CALCRL CALD1 CALN1 CALU CAMK1D CAMSAP1 CAND2
CAPN2 CAPN3 CAPN5 CARNS1 CASQ1 CASQ2 CASZ1 CAV1 CAVIN1 CAVIN4 CBLIF CC2D2A CCDC102A CCDC112 CCDC141 CCDC149 CCDC169 CCDC3 CCDC33 CCDC74A CCDC80 CCDC88A CCKAR CCL2 CCN4
CCNB2 CCND1 CCND2 CD163L1 CD200 CD248 CD34 CD44 CD55 CD83 CD93 CDC20 CDC42EP3 CDC42EP5 CDC5L CDCA7 CDH11 CDH13 CDH15 CDH24 CDH5 CDH8 CDIN1 CDK14 CDK6
CDKN1B CDKN2B CDKN2D CDR2 CDR2L CECR2 CELF2 CENPF CEP170 CEP89 CER1 CERCAM CES2 CFDP1 CFH CFI CGNL1 CGREF1 CHD3 CHD4 CHML CHST1 CHST15 CHST3 CHST6
CHSY1 CHSY3 CHURC1-FNTB CIB2 CIMAP1C CKAP2 CKAP4 CKAP5 CLEC11A CLEC4M CLIC4 CLIP2 CLIP3 CLMP CLSTN1 CLSTN2 CLUL1 CNIH2 CNN1 CNN2 CNNM4 CNPY1 CNRIP1 CNTFR CNTN1
CNTNAP5 COL12A1 COL14A1 COL15A1 COL16A1 COL1A1 COL1A2 COL21A1 COL23A1 COL3A1 COL4A1 COL4A2 COL5A1 COL5A2 COL5A3 COL6A1 COL6A2 COL6A3 COL6A6 COL8A1 COL9A1 COLEC12 COLGALT2 COLQ COPZ2
CORO1C COTL1 CPAP CPED1 CPNE2 CPXM1 CPZ CRABP2 CRB2 CREB3L1 CREB3L2 CREB5 CREG2 CRHBP CRIM1 CRISPLD1 CRMP1 CRYAB CSGALNACT1 CSGALNACT2 CSMD2 CSPG4 CSPG5 CSRNP1 CSRP2
CSRP3 CTBP2 CTF1 CTNNA1 CTNNA3 CTSB CTTNBP2NL CTXN1 CUBN CXCL10 CXCL12 CXCR2 CXCR3 CXCR4 CYP4X1 CYSLTR2 CYYR1 DAAM1 DAAM2 DACT1 DACT2 DAPK3 DBN1 DCHS1 DCLK1
DCLK2 DCN DDAH2 DDR2 DENND2A DENND5A DEPP1 DES DGKI DHDDS DHRS2 DHRS9 DHX34 DIAPH3 DIO3 DIP2C DIPK2A DIPK2B DISC1 DKK2 DLC1 DLG1 DLGAP4 DMD DMPK
DNAAF3 DNAAF9 DNAH2 DNAJB5 DNAJC12 DNAJC18 DNAJC6 DNMT3B DNPEP DOCK1 DOK5 DOK7 DPT DPY19L3 DPYSL3 DRC5 DRP2 DSEL DSG3 DUSP16 DUSP28 DUSP7 DUSP8 DYM DZIP1L
E2F7 EBF4 ECE1 ECM1 EDIL3 EDN1 EDNRA EEF1A2 EEF2K EFEMP1 EFEMP2 EFNA2 EFNA5 EFNB1 EFNB2 EFNB3 EGFLAM EGR2 EGR3 EHBP1L1 EHD2 EHD3 EIF2AK3 EIF2S3 EIF3A
ELMO1 EMCN EMILIN1 EMILIN2 EMP1 EMP2 ENAH ENC1 ENO3 ENPP1 ENTHD1 ENTPD1 ENTPD4 EPB41L2 EPB41L3 EPB41L4A EPB42 EPHA7 EPHB1 EPN2 EPPK1 EPSTI1 ERFE ERG ERICH3
ERLN ERVH48-1 ESAM ESM1 ESX1 ESYT2 ETS1 ETS2 EVA1A EVX1 EWSR1 EXOC3L2 EXT1 EXTL1 EZR F2R F2RL2 FABP5 FAM110B FAM114A1 FAM131B FAM13C FAM163A FAM167A FANCC
FAT3 FBLL1 FBLN1 FBLN2 FBN1 FBXL15 FBXL16 FBXL22 FBXL7 FBXO32 FBXW8 FCHSD2 FCRL4 FEM1B FERMT2 FGD5 FGD6 FGF1 FGF5 FGFR1 FILIP1 FILIP1L FIP1L1 FKBP10 FKBP14
FKBP7 FLII FLNA FLNB FLNC FLRT2 FLT1 FLT4 FMN1 FMNL3 FMOD FNBP1 FNDC1 FOSB FOSL2 FOXC1 FOXC2 FOXJ2 FOXP1 FOXS1 FPGT-TNNI3K FREM1 FRMD4B FRMPD3 FRY
FSCN1 FSD2 FSTL1 FSTL3 FXYD1 FXYD5 FXYD6-FXYD2 FXYD7 FYN FZD1 FZD2 FZD4 GAB2 GABRB2 GABRG3 GADD45B GADD45G GAL3ST4 GALNT14 GALNT18 GALNT5 GALNTL6 GAP43 GAREM2 GARS1
GAS1 GAS7 GASK1A GATA2 GATA3 GATA4 GATA6 GBP1 GBP2 GBP4 GBP5 GDF10 GDF7 GFPT2 GFRA1 GFRA3 GFY GHR GIMAP4 GIMAP8 GIPC3 GJA1 GJA4 GJA5 GJD3
GLI1 GLI2 GLI3 GLIPR1 GLIPR2 GLIS1 GLMN GLT8D2 GMNN GNAL GNB1 GNB4 GNG12 GNG2 GOLGA2 GOLGA3 GOLGA8T GORASP2 GPER1 GPM6B GPR153 GPR156 GPR161 GPR176 GPR22
GPR37 GPR4 GPRASP1 GPSM3 GPX8 GRIA4 GRID1 GRIK4 GRIK5 GRIN2D GUCA1ANB-GUCA1A GUCY1A1 GUCY1B1 GZMA H2BC21 HAND1 HAPLN1 HAS2 HAUS7 HBEGF HDAC2 HDGFL3 HDLBP HECTD2 HECW2
HEPH HEY2 HHIP HIC1 HIP1 HIVEP1 HIVEP3 HLA-DPA1 HLX HMGA2 HMGCLL1 HNRNPC HNRNPD HNRNPDL HNRNPH3 HNRNPUL2 HOMER1 HOMER3 HOXA1 HOXA3 HOXB3 HOXB8 HOXC4 HP1BP3 HRH2
HS3ST1 HS3ST4 HS6ST2 HSFX2 HSPB1 HTATSF1 HTR2C HUNK IBSP ID4 IDS IER3 IFFO2 IFI16 IFIT1 IFITM1 IFITM2 IGDCC4 IGF1 IGF1R IGFBP3 IGFBP5 IGFBP6 IGFL2 IGLON5
IGSF10 IGSF9B IKZF4 IL11 IL17D IL17RD IL27RA IL31RA IL33 IL9 ILDR2 IMPDH1 INAFM1 INHBA INHBE INKA1 INPP4B INPP5F IQGAP1 IQGAP3 IRAG1 IRS1 ISLR ISYNA1 ITGA1
ITGA4 ITGA5 ITGA8 ITGA9 ITGB3 ITPR1 ITPRIP ITPRIPL1 IVNS1ABP JAG1 JAM2 JCAD JPH1 JPH3 JPH4 JUN JUP KANK2 KBTBD11 KCNA5 KCNA6 KCNC4 KCND2 KCNH8 KCNK3
KCNK6 KCNMB1 KCNN1 KCNN2 KCNN3 KCNQ2 KCNQ5 KCNT1 KCNT2 KCNV1 KCTD12 KCTD15 KDELR3 KHDRBS1 KHDRBS3 KIAA1755 KIF11 KIF15 KIF17 KIF20A KIF21B KIF23 KIF26A KIF4A KIF5A
KIFAP3 KIRREL1 KLF2 KLF6 KLF7 KLHDC8A KLHL23 KLHL29 KLHL4 KLHL41 KLK6 KMT2E KRT18 KRT19 KRT8 KRT80 KRTAP5-2 LAMA4 LAMB1 LAPTM5 LASP1NB LCK LCP2 LDB3 LEF1
LEFTY2 LEPROT LGALS1 LGI2 LHFPL2 LHFPL6 LIF LIFR LIMCH1 LIMS1 LIMS2 LIN9 LITAF LIX1L LMCD1 LMNB1 LMO2 LMO7 LMOD2 LNP1 LOC102724560 LOX LOXL2 LPAR5 LPCAT2
LRATD2 LRCH1 LRIG1 LRRC17 LRRC38 LRRC4C LRRC55 LRRFIP1 LRRN2 LRRTM1 LSAMP LSMEM2 LTBP1 LTBP3 LTBP4 LUM LXN LYL1 LYPD1 LZTFL1 LZTS1 MAB21L2 MAFK MAGED2 MAGEH1
MAML2 MAMLD1 MAP3K1 MAP3K7CL MAP4 MAP4K4 MAP4K5 MAP7D3 MAPK7 MARCHF1 MARCHF4 MARCKS MARVELD1 MATN2 MB21D2 MBD4 MCAM MCC MCUB MDC1 MDFI MDFIC MECOM MED12L MEGF6
MEIS1 MEIS2 MELTF MEOX1 MEPE MEST METRNL MEX3A MEX3B MFAP2 MFAP4 MFGE8 MGAT5B MGP MGST3 MICAL1 MICAL2 MICOS10-NBL1 MIER2 MINAR1 MINDY4 MIS18BP1 MIXL1 MKI67 MLF1
MLKL MMP1 MMP10 MMP14 MMP16 MMP2 MMP28 MMP9 MMRN1 MMRN2 MN1 MOG MOGAT3 MOXD1 MPG MPPED2 MRAP2 MRAS MRC2 MRTFA MS4A6A MSANTD2 MSN MSRB3 MSX1
MTHFD1L MTHFD2 MTMR11 MTUS1 MXRA5 MXRA7 MXRA8 MYADM MYBPC2 MYC MYCN MYCT1 MYH10 MYH7 MYH9 MYL1 MYL2 MYL4 MYL9 MYLIP MYO18B MYO1E MYO9B MYOF MYOM1
MYOZ1 MYOZ2 MYOZ3 MYRF NACAD NANOS1 NANOS3 NAP1L1 NAP1L3 NAV1 NBEA NBPF1 NBPF14 NCAM1 NCAPG NCCRP1 NCKAP5 NCOA3 NCOR2 NCS1 NDEL1 NDP NDUFA2 NEDD9 NEFH
NES NEURL1B NEXN NFATC1 NFATC2 NFIB NFIX NFKB2 NFKBIZ NGFR NHS NHSL2 NIBAN1 NID1 NKAIN1 NKAIN4 NKD1 NKD2 NLGN1 NLGN2 NLRP1 NMNAT2 NNAT NOL4L NOP56
NOTCH1 NOTCH2 NOTCH3 NOTCH4 NOVA2 NOX4 NPAS4 NPM1 NPPB NPRL3 NR4A1 NR4A3 NREP NRG1 NRK NRP2 NRXN1 NRXN2 NRXN3 NT5DC2 NTM NTNG2 NUAK1 NUDT10 NUF2
NUMBL NUTF2 NXN NXPH2 NYAP1 NYNRIN ODF2 OLFML1 OLFML2A OLFML3 OLIG1 OPCML OPHN1 OPTN OSR1 OTC OTUD1 OXCT1 OXTR P2RX1 P2RY1 P2RY14 P3H1 P3H2 P3H3
P3H4 P4HA1 P4HA2 PABPC1 PABPC4 PABPC4L PACS1 PALD1 PALLD PALM PALM2AKAP2 PANX1 PAPPA2 PAPSS2 PAQR8 PARD3 PBX1 PBX3 PCBP4 PCDH10 PCDH12 PCDH18 PCDH20 PCDH8 PCDH9
PCDHA4 PCDHGB6 PCDHGB7 PCOLCE PCSK2 PDCL3 PDE10A PDE11A PDE3A PDE4B PDE7B PDGFB PDGFC PDGFRA PDGFRB PDGFRL PDLIM1 PDLIM2 PDLIM3 PDLIM5 PDLIM7 PDZD4 PDZRN4 PEA15 PEAR1
PECAM1 PELI1 PELO PHF13 PHF24 PHLDA1 PHLDA3 PHLDB2 PHYHD1 PI15 PIANP PIEZO1 PIEZO2 PITPNM1 PJA1 PKDCC PKNOX2 PKP1 PLA2G2A PLAC1 PLAC9 PLAGL1 PLCB2 PLCE1 PLCH2
PLCL2 PLD5 PLEC PLEKHA7 PLEKHG2 PLEKHG3 PLEKHG4B PLEKHO1 PLEKHO2 PLK1 PLK2 PLK3 PLN PLP1 PLP2 PLPP5 PLPPR3 PLPPR5 PLS3 PLSCR3 PLVAP PLXDC1 PLXDC2 PLXNA1 PLXNA2
PLXNA3 PLXNA4 PLXND1 PMAIP1 PNMA1 PNMA2 PNOC PODN PODXL PODXL2 POLR2M POLR3D POSTN POTEF POU6F1 PPFIA3 PPFIBP1 PPM1K PPP1R12B PPP1R13L PPP1R14C PPP1R15A PPP1R16B PPP1R18 PPP2R2B
PPP2R3A PPP3CA PPRC1 PRAG1 PRDM6 PRELP PREX1 PRICKLE1 PRIMA1 PRKAR1A PRKAR2B PRKCB PRKCE PRKCH PRKG1 PRMT2 PRND PRPH2 PRR11 PRRG3 PRRX1 PRRX2 PRSS12 PRSS23 PRSS35
PRX PSD3 PSIP1 PTCH1 PTCH2 PTCHD1 PTGIS PTGS1 PTGS2 PTHLH PTK7 PTMA PTN PTP4A3 PTPN14 PTPRB PTPRD PTPRH PTPRR PTPRT PTTG1IP PXDN PYCR1 PYGO1 QKI
RAB15 RAB23 RAB31 RAB33A RAB33B RAB3C RAB3IL1 RAB6A RAB6B RAB7B RAB9B RAI1 RAI14 RAMP2 RAPGEF3 RAPGEF4 RARB RARG RASA3 RASA4 RASGRP2 RASIP1 RASL11B RASSF1 RASSF2
RBFOX2 RBM15 RBM20 RBMS1 RBP1 RCAN1 RCAN2 RCN1 RCN3 RDH10 REG3G REG4 REM1 RERG RFTN1 RGS10 RGS16 RGS2 RGS3 RGS5 RGS9BP RHOA RHOB RHOBTB1 RHOBTB3
RHOJ RIMKLA RIMKLB RIMS1 RIMS3 RIN1 RIOK1 RND3 RNF115 RNF122 RNF2 RNF207 RNF24 ROBO3 RPL15 RPL26 RPL37 RPL5 RPS24 RPS6KA5 RRAD RRAS RRBP1 RRP12 RSPO2
RSU1 RTKN2 RTL1 RTL5 RTL6 RUMY1 RUNX1 RUNX1T1 RYBP S100A10 S100A11 S100A2 S1PR1 S1PR2 S1PR5 SACS SALL3 SAMD14 SAMD4A SAMSN1 SASH1 SCARA3 SCARF1 SCD5 SCN2B
SCN3B SCN9A SCRG1 SDC2 SDC3 SEC13 SEC14L1 SEC24D SEC31A SELE SELENOM SELL SELPLG SEMA3A SEMA3B SEMA3D SEMA3G SEMA5A SEMA5B SEMA7A SEPTIN2 SEPTIN3 SEPTIN4 SEPTIN6 SEPTIN7
SERBP1 SERPINB2 SERPINB4 SERPINB9 SERPINH1 SESN3 SETBP1 SFRP1 SFRP4 SFXN3 SGCD SGCG SH2D3C SH3BGRL SHANK1 SHE SHISA2 SHISA3 SHISA6 SHISAL1 SHROOM2 SIPA1 SIPA1L2 SLC16A1 SLC16A12
SLC16A2 SLC1A5 SLC25A23 SLC25A37 SLC27A6 SLC35D3 SLC35F2 SLC43A3 SLC47A1 SLC5A1 SLC6A20 SLC7A1 SLC7A3 SLC7A5 SLC7A6 SLC8A2 SLFN11 SLFN5 SLIT3 SLITRK3 SLITRK5 SLITRK6 SLMAP SLN SLTM
SMAD1 SMAD3 SMAD7 SMARCA2 SMARCA4 SMARCC1 SMARCE1 SMG6 SMIM10 SMIM29 SMOC2 SMPD3 SMTN SMYD2 SNAI2 SNCAIP SND1 SOCS3 SORBS2 SORBS3 SORCS2 SORCS3 SOX17 SOX18 SOX7
SOX8 SP6 SPANXD SPARC SPNS2 SPOCK1 SPON1 SPRED3 SPRR2F SPRY1 SPRY4 SPTAN1 SPTBN1 SRD5A1 SRGAP2 SRGAP2B SRPX SSBP3 SSC5D SSPN ST6GAL2 ST6GALNAC1 ST6GALNAC3 ST6GALNAC5 ST8SIA2
ST8SIA4 ST8SIA5 STAB1 STAT4 STAT5B STC2 STING1 STK38L STMN1 STMN2 STOM STON1 STRA6 STRN STX11 STYXL2 SUCNR1 SULF1 SUN2 SVEP1 SVIL SYNCRIP SYNDIG1 SYNE1 SYNGAP1
SYNM SYNPO SYNPO2L SYT12 SYT9 SYTL5 TAC1 TAGLN TAGLN2 TAMALIN TANC2 TARS3 TBX18 TBX20 TBX5 TCAP TCEAL5 TCEAL6 TCEAL7 TCF12 TCF7L1 TCF7L2 TEAD3 TEAD4 TEK
TENM2 TENM3 TENT4A TENT5B TERF1 TG TGFB1I1 TGFB2 TGFB3 TGFBI THAP2 THAP9 THBD THBS2 THBS3 THRAP3 THSD4 THSD7B THY1 TIAM2 TIE1 TIGD1 TIMP2 TIPE3 TJP1
TLCD3A TLE3 TLN1 TLN2 TLNRD1 TM4SF18 TMEM100 TMEM108 TMEM130 TMEM132E TMEM151A TMEM158 TMEM163 TMEM178A TMEM185A TMEM200A TMEM255A TMEM255B TMEM40 TMEM43 TMEM47 TMEM71 TMPO TMSB15B TMSB4X
TMTC2 TNFAIP6 TNFRSF11B TNFRSF12A TNFRSF19 TNFRSF9 TNNC1 TNNI3 TNNT1 TNS1 TOX TP53BP2 TPM1 TPM2 TPM4 TPPP3 TPX2 TRA2B TRABD2B TRAF5 TRIB1 TRIL TRIM24 TRIM46 TRIM47
TRIM58 TRIM65 TRIM8 TRIM9 TRIO TRIP13 TRO TRPC4 TRPC5 TRPS1 TSC22D1 TSC22D2 TSHZ1 TSHZ2 TSHZ3 TSPAN11 TSPAN18 TSPAN2 TSPAN5 TSPO TSPYL2 TSSK2 TTC3 TTC9 TTLL1
TTLL11 TTYH2 TUBA1A TUBB2B TUBB6 TULP3 TWIST1 TXLNB UACA UBAP2L UBE2C UBE2H UBE2I UBFD1 UGCG UGT3A1 UNC13A UNC13D UNC5B UNC5C UPK3B USP11 USP28 USP48 VASH1
VASP VAT1L VCAM1 VCAN VGLL3 VIM VSNL1 WARS1 WASF2 WBP1L WBP4 WDR1 WEE1 WFDC1 WHRN WIPF1 WLS WNT10B WNT16 WNT2B WNT4 WNT9A WSCD2 WWC3 XIRP1
XIRP2 XPO4 XRCC4 YEATS2 YWHAH ZBED6 ZBTB12 ZBTB2 ZBTB38 ZBTB7C ZBTB8A ZC3HAV1 ZCCHC18 ZCCHC24 ZDHHC15 ZEB1 ZEB2 ZFP36L1 ZFP64 ZFPM2 ZMIZ1 ZMYND8 ZNF22 ZNF385B ZNF436
ZNF462 ZNF469 ZNF48 ZNF496 ZNF512 ZNF521 ZNF532 ZNF827 ZYX

Set: GSE125862 2 V 0 DEXAMETHASONE HUMAN
Study: GSE125862
